monensin-2580
Homo sapiens, Harmonizome dataset CMAP Signatures of Differentially Expressed Genes for Small Molecules

Set type: small molecule perturbation
Association: gene-small molecule associations by differential expression of gene following small molecule perturbation
Measurement: gene expression by microarray

Increased expression (100):
ACRV1, ACTN2, AGER, AMH, ATP1A3, BIRC3, C4BPA, CCN3, CD83, CDC42BPA, CHRNA3, CHRNA4, CHRND, CLCA1, CLMN, COL19A1, COL8A1, CTAGE9, CTSE, DAB2, DAPK2, DLGAP4, DUSP26, EGFR, EGR2,
EMP1, EPAS1, ESR1, EYA3, FARP2, GGA1, GJA4, GPC1, GPNMB, GRK5, GUCY1B2, HCAR3, HNF1B, IER3, IFI30, IL27RA, IL5RA, JAK3, KRT1, KYNU, LAMA4, LARP7, LPAR1, MAPT, MMP19,
MSRB2, MTUS1, MVP, NFKBIA, NLRP1, NMUR1, NR4A1, OBSCN, PAEP, PAPSS2, PARD3, PCDHB17P, PDZRN4, PHACTR1, PHLDA1, POU6F2, PPP5C, PRKACG, PSG11, PTGER4, REC8, RELB, RGS1, RGS13, RGS4,
RPL23AP32, SCEL, SCN11A, SCN2B, SCNN1A, SGK1, SLAMF7, SLC18A2, SLC35F6, SNN, SPTB, SQSTM1, STARD13, SYNDIG1, TFDP2, TIMP3, TMOD1, TNFAIP3, TRAF1, TRBC1, TRIM62, TRPC2, VAC14, ZFYVE9, ZNF646

Decreased expression (99):
- ABCA7 (ATP binding cassette subfamily A member 7)
- ABCC6 (ATP binding cassette subfamily C member 6)
- ACTR8 (actin related protein 8)
- ADGRE2 (adhesion G protein-coupled receptor E2)
- AP5S1 (adaptor related protein complex 5 subunit sigma 1)
- APOBEC2 (apolipoprotein B mRNA editing enzyme catalytic subunit 2)
- ART1 (ADP-ribosyltransferase 1)
- ASPN (asporin)
- ATAD5 (ATPase family AAA domain containing 5)
- BAG4 (BAG cochaperone 4)
- BCORL1 (BCL6 corepressor like 1)
- BIK (BCL2 interacting killer)
- BTNL3 (butyrophilin like 3)
- CABP2 (calcium binding protein 2)
- CD38 (CD38 molecule)
- CDA (cytidine deaminase)
- CDHR2 (cadherin related family member 2)
- CFAP69 (cilia and flagella associated protein 69)
- CLIP2 (CAP-Gly domain containing linker protein 2)
- CNKSR2 (connector enhancer of kinase suppressor of Ras 2)
- COX6A2 (cytochrome c oxidase subunit 6A2)
- CPNE7 (copine 7)
- CRYGC (crystallin gamma C)
- CTSO (cathepsin O)
- DDX60 (DExD/H-box helicase 60)
- DNAAF11 (dynein axonemal assembly factor 11)
- ELOA2 (elongin A2)
- ELSPBP1 (epididymal sperm binding protein 1)
- FAM86C1P (family with sequence similarity 86 member C1, pseudogene)
- FBP1 (fructose-bisphosphatase 1)
- FBXO31 (F-box protein 31)
- FGF6 (fibroblast growth factor 6)
- FOXN2 (forkhead box N2)
- GABRA4 (gamma-aminobutyric acid type A receptor subunit alpha4)
- GABRR2 (gamma-aminobutyric acid type A receptor subunit rho2)
- GAS6 (growth arrest specific 6)
- GID4 (GID complex subunit 4 homolog)
- GNA13 (G protein subunit alpha 13)
- GNB1L (G protein subunit beta 1 like)
- GNG3 (G protein subunit gamma 3)
- GPR3 (G protein-coupled receptor 3)
- GPR68 (G protein-coupled receptor 68)
- GSTCD (glutathione S-transferase C-terminal domain containing)
- GSTT1 (glutathione S-transferase theta 1)
- H2BC11 (H2B clustered histone 11)
- H3C11 (H3 clustered histone 11)
- HAMP (hepcidin antimicrobial peptide)
- HSPA2 (heat shock protein family A (Hsp70) member 2)
- IGLL3P (immunoglobulin lambda like polypeptide 3, pseudogene)
- ITGA2 (integrin subunit alpha 2)
- JAM3 (junctional adhesion molecule 3)
- KANSL1L (KAT8 regulatory NSL complex subunit 1 like)
- KIAA0319L (KIAA0319 like)
- KLF1 (KLF transcription factor 1)
- KMT5A (lysine methyltransferase 5A)
- LIG4 (DNA ligase 4)
- LTBP3 (latent transforming growth factor beta binding protein 3)
- MBNL3 (muscleblind like splicing regulator 3)
- MBTPS2 (membrane bound transcription factor peptidase, site 2)
- ME3 (malic enzyme 3)
- MINAR1 (membrane integral NOTCH2 associated receptor 1)
- MLC1 (modulator of VRAC current 1)
- MS4A6A (membrane spanning 4-domains A6A)
- MTARC1 (mitochondrial amidoxime reducing component 1)
- NR1H3 (nuclear receptor subfamily 1 group H member 3)
- OCEL1 (occludin/ELL domain containing 1)
- OVGP1 (oviductal glycoprotein 1)
- PAIP2B (poly(A) binding protein interacting protein 2B)
- PDGFD (platelet derived growth factor D)
- PER3 (period circadian regulator 3)
- PLA2G1B (phospholipase A2 group IB)
- PLSCR4 (phospholipid scramblase 4)
- PPT2 (palmitoyl-protein thioesterase 2)
- PTGIR (prostaglandin I2 receptor)
- R3HCC1L (R3H domain and coiled-coil containing 1 like)
- RAB13 (RAB13, member RAS oncogene family)
- RAB33A (RAB33A, member RAS oncogene family)
- RAB40A (RAB40A, member RAS oncogene family)
- RIGI (RNA sensor RIG-I)
- RNASEL (ribonuclease L)
- RPL13P5 (ribosomal protein L13 pseudogene 5)
- SALL2 (spalt like transcription factor 2)
- SCAMP5 (secretory carrier membrane protein 5)
- SEMA3G (semaphorin 3G)
- SERPINB10 (serpin family B member 10)
- SLC25A23 (solute carrier family 25 member 23)
- SLC2A4RG (SLC2A4 regulator)
- SLC9A3 (solute carrier family 9 member A3)
- SMPD2 (sphingomyelin phosphodiesterase 2)
- SPATA1 (spermatogenesis associated 1)
- SYNJ2BP (synaptojanin 2 binding protein)
- TMEM242 (transmembrane protein 242)
- TPM3 (tropomyosin 3)
- TRAIP (TRAF interacting protein)
- TRMT9B (tRNA methyltransferase 9B (putative))
- UPK3A (uroplakin 3A)
- VWA1 (von Willebrand factor A domain containing 1)
- WDR33 (WD repeat domain 33)
- ZNF696 (zinc finger protein 696)
